Gene list: Edoxaban (tosylate monohydrate)_KATO III
Species: Homo sapiens
Database: Harmonizome dataset Tahoe Therapeutics Tahoe 100M Perturbation Atlas
Description: Edoxaban (tosylate monohydrate) perturbation in KATO III cell line (Tahoe Therapeutics)
Set type: drug perturbation
Association: gene-drug perturbation associations by differential expression of gene following drug perturbation
Measurement: gene expression by RNA-seq

Increased expression (100):
FGFR2, HSP90B1, CTNNB1, HSPA5, HYOU1, HNRNPA2B1, MYH9, DSPP, TMSB4X, MBNL2, PDIA4, ANLN, SPTBN1, CANX, ATXN1, CLTC, AHNAK, SEL1L, CALR, ASPH, SPTAN1, HSP90AB1, GOLGA4, SRRM2, SMC4,
NFE2L1, TES, AHR, DNAJC3, PPP1R15A, TNKS, YWHAZ, PDIA3, GARS1, KRT17, YWHAE, TOP2A, SET, GOLGB1, PDIA6, USP9X, KMT2C, HELZ, HNRNPA1, RAD21, EZR, ANKRD11, XPO1, LMO7, KRT18,
HMGB2, PLEC, HUWE1, KDM3A, IGF2BP2, MACF1, ZFAND3, CADPS2, GFPT1, APLP2, DSCAM, DIAPH3, FNDC3B, ECT2, UBR4, DDX6, DST, DNAJB11, CEMIP, LUC7L3, CALM2, ALCAM, TMF1, ANO1, RPN1,
OGT, ARHGEF12, CTNND1, CEMIP2, FNIP1, H1-0, TRA2A, PCM1, EZH2, SPAG9, OGA, IARS1, SUN1, ARGLU1, UBR5, ESRP1, KDM6A, PABPC1, PPP6R3, KLF5, TTC3, AP2B1, TRIO, EIF1, AFDN

Decreased expression (100):
- GAPDH (glyceraldehyde-3-phosphate dehydrogenase)
- EMP1 (epithelial membrane protein 1)
- GPRC5A (G protein-coupled receptor class C group 5 member A)
- TMSB10 (thymosin beta 10)
- NPSR1 (neuropeptide S receptor 1)
- ANXA2 (annexin A2)
- FTL (ferritin light chain)
- C6orf132 (chromosome 6 open reading frame 132)
- TPT1 (tumor protein, translationally-controlled 1)
- RPS25 (ribosomal protein S25)
- RAB7A (RAB7A, member RAS oncogene family)
- S100A10 (S100 calcium binding protein A10)
- LOC102724023 (glutamine amidotransferase class 1 domain containing 3B)
- LOC112694756 (uncharaterized LOC112694756)
- BCL2L1 (BCL2 like 1)
- SLC2A1 (solute carrier family 2 member 1)
- MCU (mitochondrial calcium uniporter)
- CEACAM5 (CEA cell adhesion molecule 5)
- RPS6 (ribosomal protein S6)
- SLC20A2 (solute carrier family 20 member 2)
- PPDPF (pancreatic progenitor cell differentiation and proliferation factor)
- CLDN4 (claudin 4)
- NDRG1 (N-myc downstream regulated 1)
- POTEF (POTE ankyrin domain family member F)
- GPX2 (glutathione peroxidase 2)
- S100A6 (S100 calcium binding protein A6)
- TM4SF1 (transmembrane 4 L six family member 1)
- RPL35A (ribosomal protein L35a)
- ATP5F1B (ATP synthase F1 subunit beta)
- JUP (junction plakoglobin)
- FTH1 (ferritin heavy chain 1)
- EGR1 (early growth response 1)
- CD55 (CD55 molecule (Cromer blood group))
- ST14 (ST14 transmembrane serine protease matriptase)
- TMEM45B (transmembrane protein 45B)
- MAML2 (mastermind like transcriptional coactivator 2)
- TPM4 (tropomyosin 4)
- IFI6 (interferon alpha inducible protein 6)
- RPL23 (ribosomal protein L23)
- IFI27 (interferon alpha inducible protein 27)
- TMC5 (transmembrane channel like 5)
- ATF5 (activating transcription factor 5)
- ITGB4 (integrin subunit beta 4)
- CHCHD2 (coiled-coil-helix-coiled-coil-helix domain containing 2)
- LCN2 (lipocalin 2)
- TMEM123 (transmembrane protein 123)
- MUC1 (mucin 1, cell surface associated)
- FASN (fatty acid synthase)
- TMBIM1 (transmembrane BAX inhibitor motif containing 1)
- FLNB (filamin B)
- MUC17 (mucin 17, cell surface associated)
- LLGL2 (LLGL scribble cell polarity complex component 2)
- IFITM1 (interferon induced transmembrane protein 1)
- MACC1 (MET transcriptional regulator MACC1)
- RPS24 (ribosomal protein S24)
- UGCG (UDP-glucose ceramide glucosyltransferase)
- HLA-B (major histocompatibility complex, class I, B)
- TAPBP (TAP binding protein)
- RPL28 (ribosomal protein L28)
- ACTG1 (actin gamma 1)
- PRSS3 (serine protease 3)
- CLDN7 (claudin 7)
- IFITM3 (interferon induced transmembrane protein 3)
- MYO1E (myosin IE)
- ITGA2 (integrin subunit alpha 2)
- CYSTM1 (cysteine rich transmembrane module containing 1)
- GNPDA1 (glucosamine-6-phosphate deaminase 1)
- PLSCR1 (phospholipid scramblase 1)
- RPLP1 (ribosomal protein lateral stalk subunit P1)
- KLK10 (kallikrein related peptidase 10)
- HMGA1 (high mobility group AT-hook 1)
- RPS16 (ribosomal protein S16)
- HLA-E (major histocompatibility complex, class I, E)
- LAMA5 (laminin subunit alpha 5)
- FOSL1 (FOS like 1, AP-1 transcription factor subunit)
- TOB1 (transducer of ERBB2, 1)
- UBE2H (ubiquitin conjugating enzyme E2 H)
- INSIG1 (insulin induced gene 1)
- HMGCS1 (3-hydroxy-3-methylglutaryl-CoA synthase 1)
- PCSK5 (proprotein convertase subtilisin/kexin type 5)
- NPEPPS (aminopeptidase puromycin sensitive)
- RACK1 (receptor for activated C kinase 1)
- LY6E (lymphocyte antigen 6 family member E)
- HLA-A (major histocompatibility complex, class I, A)
- ABLIM1 (actin binding LIM protein 1)
- RPL36A (ribosomal protein L36a)
- CATSPERB (catsper channel auxiliary subunit beta)
- KRT7 (keratin 7)
- NME2 (NME/NM23 nucleoside diphosphate kinase 2)
- SLC6A14 (solute carrier family 6 member 14)
- TUBB4B (tubulin beta 4B class IVb)
- NHERF1 (NHERF family PDZ scaffold protein 1)
- HSP90AA1 (heat shock protein 90 alpha family class A member 1)
- RPL30 (ribosomal protein L30)
- TNRC18 (trinucleotide repeat containing 18)
- TTYH3 (tweety family member 3)
- IL1RAP (interleukin 1 receptor accessory protein)
- FOXQ1 (forkhead box Q1)
- MX2 (MX dynamin like GTPase 2)
- SHB (SH2 domain containing adaptor protein B)
